BRD-K65955264_-666_A549_6.0_h_10.0_um
Homo sapiens, Harmonizome dataset LINCS L1000 CMAP Signatures of Differentially Expressed Genes for Small Molecules

Set type: small molecule perturbation
Association: gene-small molecule associations by differential expression of gene following small molecule perturbation
Measurement: gene expression by L1000 assay

Increased expression (72):
- SERPINA5 (serpin family A member 5)
- ISG15 (ISG15 ubiquitin like modifier)
- CCN2 (cellular communication network factor 2)
- KLF6 (KLF transcription factor 6)
- SDF2L1 (stromal cell derived factor 2 like 1)
- LGALS1 (galectin 1)
- ATF3 (activating transcription factor 3)
- CTTN (cortactin)
- CXCL8 (C-X-C motif chemokine ligand 8)
- VCAM1 (vascular cell adhesion molecule 1)
- SCGB2A2 (secretoglobin family 2A member 2)
- SERPINA3 (serpin family A member 3)
- SCPEP1 (serine carboxypeptidase 1)
- FXYD2 (FXYD domain containing ion transport regulator 2)
- NAMPT (nicotinamide phosphoribosyltransferase)
- CTH (cystathionine gamma-lyase)
- NFIL3 (nuclear factor, interleukin 3 regulated)
- SYT1 (synaptotagmin 1)
- G0S2 (G0/G1 switch 2)
- RGS2 (regulator of G protein signaling 2)
- BHLHE40 (basic helix-loop-helix family member e40)
- SRRM2 (serine/arginine repetitive matrix 2)
- NR4A1 (nuclear receptor subfamily 4 group A member 1)
- HSD17B2 (hydroxysteroid 17-beta dehydrogenase 2)
- MT1E (metallothionein 1E)
- TRIB3 (tribbles pseudokinase 3)
- UVRAG (UV radiation resistance associated)
- COL9A3 (collagen type IX alpha 3 chain)
- CCN1 (cellular communication network factor 1)
- SERPINE1 (serpin family E member 1)
- HLA-DQA1 (major histocompatibility complex, class II, DQ alpha 1)
- GMDS (GDP-mannose 4,6-dehydratase)
- CXCL2 (C-X-C motif chemokine ligand 2)
- 1060P11.3
- MSMB (microseminoprotein beta)
- CHAC1 (ChaC glutathione specific gamma-glutamylcyclotransferase 1)
- TJP2 (tight junction protein 2)
- GADD45A (growth arrest and DNA damage inducible alpha)
- MYC (MYC proto-oncogene, bHLH transcription factor)
- KLF10 (KLF transcription factor 10)
- STK38L (serine/threonine kinase 38 like)
- PNKP (polynucleotide kinase 3'-phosphatase)
- RFX5 (regulatory factor X5)
- PLAU (plasminogen activator, urokinase)
- PTGS2 (prostaglandin-endoperoxide synthase 2)
- MT1F (metallothionein 1F)
- PCK2 (phosphoenolpyruvate carboxykinase 2, mitochondrial)
- TSC22D3 (TSC22 domain family member 3)
- ARHGAP29 (Rho GTPase activating protein 29)
- HES1 (hes family bHLH transcription factor 1)
- CD9 (CD9 molecule)
- ASL (argininosuccinate lyase)
- KCTD5 (potassium channel tetramerization domain containing 5)
- DDIT3 (DNA damage inducible transcript 3)
- IRAG2 (inositol 1,4,5-triphosphate receptor associated 2)
- XIST (X inactive specific transcript)
- TSC22D1 (TSC22 domain family member 1)
- TACSTD2 (tumor associated calcium signal transducer 2)
- OBSL1 (obscurin like cytoskeletal adaptor 1)
- EGR1 (early growth response 1)
- RGS5 (regulator of G protein signaling 5)
- NEDD9 (neural precursor cell expressed, developmentally down-regulated 9)
- SLPI (secretory leukocyte peptidase inhibitor)
- PRSS8 (serine protease 8)
- BEX1 (brain expressed X-linked 1)
- GADD45B (growth arrest and DNA damage inducible beta)
- SELE (selectin E)
- PLXNB2 (plexin B2)
- SLC35A3 (solute carrier family 35 member A3)
- CBS (cystathionine beta-synthase)
- GEM (GTP binding protein overexpressed in skeletal muscle)
- PPP1R15A (protein phosphatase 1 regulatory subunit 15A)

Decreased expression (63):
ARL4C ATF5 AVL9 BLCAP C14orf132 C2CD2 CA12 CASP6 CCNB1 CCND2 CCNF CDC20 CDC25A CEMIP2 CHL1 CIAPIN1 COL5A1 CRK CTDSPL CTSZ DHX29 DUSP14 EDNRB ENC1 EPB41L3
FGF13 FLRT2 FZD7 GLUL HACD3 IL32 ITGA6 LRIG1 LSM5 MARCKS NACC2 NCOA2 NRCAM NSG1 PDE10A PIK3R4 PIP4K2B PLXNC1 RBM34 RBP1 REV3L RPL37A RYK SACM1L SCARB2
SETBP1 SIRPA SKP2 SLC39A8 SOX11 STAB1 SYNRG TRIB2 TSEN2 UBE3C VCAN WSB2 YWHAE
